Organism: Homo sapiens
Source: Enrichr library LINCS L1000 Chem Pert
Set type: genes differentially expressed after treatment with a drug or compound
Resource: https://clue.io/

Up-regulated or higher (23):
- CAPN10 (calpain 10)
- CDC14B (cell division cycle 14B)
- CLOCK (clock circadian regulator)
- DNMT1 (DNA methyltransferase 1)
- ENPP1 (ectonucleotide pyrophosphatase/phosphodiesterase 1)
- FBXO9 (F-box protein 9)
- FOXM1 (forkhead box M1)
- HBB (hemoglobin subunit beta)
- HIC2 (HIC ZBTB transcriptional repressor 2)
- HUNK (hormonally up-regulated Neu-associated kinase)
- IGFALS (insulin like growth factor binding protein acid labile subunit)
- INPP5B (inositol polyphosphate-5-phosphatase B)
- ITPR1 (inositol 1,4,5-trisphosphate receptor type 1)
- NPRL3 (NPR3 like, GATOR1 complex subunit)
- OGT (O-linked N-acetylglucosamine (GlcNAc) transferase)
- RPA2 (replication protein A2)
- TAF4 (TATA-box binding protein associated factor 4)
- TALDO1 (transaldolase 1)
- TANC2 (tetratricopeptide repeat, ankyrin repeat and coiled-coil containing 2)
- ZWILCH (zwilch kinetochore protein)
- ZWINT (ZW10 interacting kinetochore protein)
- ZXDB (zinc finger X-linked duplicated B)
- ZXDC (ZXD family zinc finger C)

Down-regulated or lower (18):
- ABCC5 (ATP binding cassette subfamily C member 5)
- AQP7 (aquaporin 7)
- BAHD1 (bromo adjacent homology domain containing 1)
- CAPNS1 (calpain small subunit 1)
- CDC42EP4 (CDC42 effector protein 4)
- CENPM (centromere protein M)
- CHP2 (calcineurin like EF-hand protein 2)
- COL4A3 (collagen type IV alpha 3 chain)
- FRZB (frizzled related protein)
- NTRK2 (neurotrophic receptor tyrosine kinase 2)
- ZNF783 (zinc finger protein 783)
- ZNF79 (zinc finger protein 79)
- ZNHIT2 (zinc finger HIT-type containing 2)
- ZNHIT6 (zinc finger HIT-type containing 6)
- ZSCAN12 (zinc finger and SCAN domain containing 12)
- ZSCAN16 (zinc finger and SCAN domain containing 16)
- ZYX (zyxin)
- ZZEF1 (zinc finger ZZ-type and EF-hand domain containing 1)

Set: CPC015 MCF7 6H-lupanine perchlorate-10.0
